Organism: Homo sapiens
Source: Harmonizome dataset CMAP Signatures of Differentially Expressed Genes for Small Molecules
Set type: small molecule perturbation
Association: gene-small molecule associations by differential expression of gene following small molecule perturbation
Measurement: gene expression by microarray

Increased expression (99):
MOBP MMP19 CD8B PHF20L1 MAPK7 AMPD1 KCND3 SFN SIPA1L1 CHPF MIA CREM DDR1 SOX10 CEP164 SAFB2 NOL3 GUCY1B2 PLSCR4 OAS2 NEURL1 PDE4DIP RAB11FIP3 ATP9B ATP10B
EXO5 PCSK6 TAP2 SRC BHMT LENEP RALYL CD1A NR0B1 STOML1 PDPR DOCK9 LGSN GPR37L1 DLGAP4 REM1 TAT FCN2 MTHFR ENTPD7 SHANK2 OR2F1 RAB11B ALPL PLAT
GFPT2 PML MCAM HPN ELL VPS13B NUP188 ACP5 PLEK2 TRBC1 TXNRD2 FOXO1 IBA57 CATSPERZ ESRP2 USP27X RASAL1 SMARCD1 PCSK1N PLA2G6 IFITM1 FGF17 TTC38 PDLIM7 FRMPD1
RPL7 FLRT1 TRIM15 CACNB1 GSTT4 RRAS2 THY1 PKD1 VAMP1 SCAMP1 VEZT CEP250 PLD3 SPOCK2 C5 AP3S2 MTMR8 DEFA5 XIST ABCC9 VPS9D1 MTMR1 DPY19L1P1 ACADS

Decreased expression (99):
ABCA5, ACP6, ADAMTS1, AMIGO2, AOPEP, ARHGAP10, ARHGEF1, AXIN1, BGLAP, BTBD18, BTBD8, CAMK4, CBLL1, CD37, CD9, CES3, CHMP1A, CHMP6, CKB, CNR2, COQ6, CORO7, CTDNEP1, CTRL, DENND2D,
DYNC2H1, DYRK3, ECM1, EFNA3, EPHA4, FAAP100, FBXW4P1, FGL1, FHL3, FNBP1L, FOSB, GABRA4, GCNT1, GPNMB, HERC3, HPSE, IFI6, IFIT1, INA, INO80D, IPPK, KCNS1, KRT8P12, LMNB2, LPAR6,
LYPLA2P1, MAGEF1, METTL8, MICAL3, MVD, NKX3-2, PLPPR3, PRICKLE3, PTAFR, RAB3IL1, RETN, RHBDF2, RNF19A, RPL10L, RPP25, RRAS, RWDD2A, SCGB2A2, SCPEP1, SETD1A, SLC15A3, SLC22A5, SLC9A8, SLFN12, SMYD5,
SP1, ST8SIA5, STAT5A, STRN, SV2A, SYNJ2BP, TCTN1, TEDC2, TEP1, TET3, THEM6, TRAC, TRAPPC13, TRDMT1, TRPV6, TTC23, TUBB2A, UNC119, VNN1, ZBTB22, ZNF322P1, ZNF324, ZNF668, ZNF747

Gene set: Prestwick-665-2186
